Organism: Homo sapiens
Source: Harmonizome dataset Tahoe Therapeutics Tahoe 100M Perturbation Atlas
Set type: drug perturbation
Association: gene-drug perturbation associations by differential expression of gene following drug perturbation
Measurement: gene expression by RNA-seq

Increased expression (100):
- SERPINA1 (serpin family A member 1)
- ERRFI1 (ERBB receptor feedback inhibitor 1)
- SERPINE1 (serpin family E member 1)
- C3 (complement C3)
- SERPINA3 (serpin family A member 3)
- EEF2 (eukaryotic translation elongation factor 2)
- RALGAPA2 (Ral GTPase activating protein catalytic subunit alpha 2)
- APOB (apolipoprotein B)
- MYH9 (myosin heavy chain 9)
- FNDC3B (fibronectin type III domain containing 3B)
- ABCA5 (ATP binding cassette subfamily A member 5)
- VEGFA (vascular endothelial growth factor A)
- GPAM (glycerol-3-phosphate acyltransferase, mitochondrial)
- ITGA2 (integrin subunit alpha 2)
- SPTBN1 (spectrin beta, non-erythrocytic 1)
- LRRTM4 (leucine rich repeat transmembrane neuronal 4)
- CRLS1 (cardiolipin synthase 1)
- HLF (HLF transcription factor, PAR bZIP family member)
- GBE1 (1,4-alpha-glucan branching enzyme 1)
- DHRS2 (dehydrogenase/reductase 2)
- VCL (vinculin)
- HIVEP2 (HIVEP zinc finger 2)
- EPAS1 (endothelial PAS domain protein 1)
- TOP1 (DNA topoisomerase I)
- BHLHE40 (basic helix-loop-helix family member e40)
- PPARD (peroxisome proliferator activated receptor delta)
- JAG1 (jagged canonical Notch ligand 1)
- CCL20 (C-C motif chemokine ligand 20)
- SVIL (supervillin)
- MALT1 (MALT1 paracaspase)
- ANXA5 (annexin A5)
- ID2 (inhibitor of DNA binding 2)
- ACSL5 (acyl-CoA synthetase long chain family member 5)
- PLOD2 (procollagen-lysine,2-oxoglutarate 5-dioxygenase 2)
- ARHGAP9 (Rho GTPase activating protein 9)
- EIF2AK2 (eukaryotic translation initiation factor 2 alpha kinase 2)
- HIF1A (hypoxia inducible factor 1 subunit alpha)
- CPE (carboxypeptidase E)
- FTH1 (ferritin heavy chain 1)
- MRTFA (myocardin related transcription factor A)
- RPL11 (ribosomal protein L11)
- ELL2 (elongation factor for RNA polymerase II 2)
- CEMIP2 (cell migration inducing hyaluronidase 2)
- RTN4 (reticulon 4)
- HNRNPA1 (heterogeneous nuclear ribonucleoprotein A1)
- RB1CC1 (RB1 inducible coiled-coil 1)
- KTN1 (kinectin 1)
- LCN2 (lipocalin 2)
- TNS1 (tensin 1)
- PCBP2 (poly(rC) binding protein 2)
- DSPP (dentin sialophosphoprotein)
- HS2ST1 (heparan sulfate 2-O-sulfotransferase 1)
- ACTR3 (actin related protein 3)
- MATR3 (matrin 3)
- TXNIP (thioredoxin interacting protein)
- PSME4 (proteasome activator subunit 4)
- EXT1 (exostosin glycosyltransferase 1)
- MACF1 (microtubule actin crosslinking factor 1)
- TNFAIP3 (TNF alpha induced protein 3)
- NPTN (neuroplastin)
- KDM7A (lysine demethylase 7A)
- PRELID2 (PRELI domain containing 2)
- GOLGA4 (golgin A4)
- SMAD3 (SMAD family member 3)
- FRK (fyn related Src family tyrosine kinase)
- PPP1R12A (protein phosphatase 1 regulatory subunit 12A)
- FERMT2 (FERM domain containing kindlin 2)
- SRRM1 (serine and arginine repetitive matrix 1)
- CFB (complement factor B)
- EIF4B (eukaryotic translation initiation factor 4B)
- GDF15 (growth differentiation factor 15)
- RPL3 (ribosomal protein L3)
- TRIM24 (tripartite motif containing 24)
- MDM2 (MDM2 proto-oncogene)
- ANO6 (anoctamin 6)
- HSP90AB1 (heat shock protein 90 alpha family class B member 1)
- CHKA (choline kinase alpha)
- MAN1A1 (mannosidase alpha class 1A member 1)
- DIP2B (DIP2 acetate--CoA ligase B (putative))
- APLP2 (amyloid beta precursor like protein 2)
- TIMP1 (TIMP metallopeptidase inhibitor 1)
- STRN3 (striatin 3)
- SMG1 (SMG1 nonsense mediated mRNA decay associated PI3K related kinase)
- ICAM1 (intercellular adhesion molecule 1)
- DENND5A (DENN domain containing 5A)
- SMAD4 (SMAD family member 4)
- BAZ2B (bromodomain adjacent to zinc finger domain 2B)
- SIK3 (SIK family kinase 3)
- DIAPH1 (diaphanous related formin 1)
- ERN1 (endoplasmic reticulum to nucleus signaling 1)
- HADHA (hydroxyacyl-CoA dehydrogenase trifunctional multienzyme complex subunit alpha)
- MT2A (metallothionein 2A)
- SLC41A2 (solute carrier family 41 member 2)
- CUL3 (cullin 3)
- B4GALT5 (beta-1,4-galactosyltransferase 5)
- RAB6A (RAB6A, member RAS oncogene family)
- MCL1 (MCL1 apoptosis regulator, BCL2 family member)
- SHOC2 (SHOC2 leucine rich repeat scaffold protein)
- MED13L (mediator complex subunit 13L)
- WAC (WW domain containing adaptor with coiled-coil)

Decreased expression (100):
IGF2 FBF1 EHBP1 CP MAML2 GMDS SCD EML4 AKAP12 GPC6 AHSG PTPRM PARD3 ROBO1 ZBTB20 HSPA5 SOX5 RERE TM4SF1 DLC1 NPAS2 TMEM123 TRIM26 ITPR2 TPT1
OSBPL10 NHSL1 FRMD5 SLC38A2 GAPDH RPS6 GPC3 LRMDA FARP1 SCN9A CNKSR3 RPS24 LPP SRGAP1 ROCK2 SESTD1 UTRN GNAS HSP90B1 ZFHX3 RAPGEF5 ARL6IP1 IER3 PTTG1IP DST
MAP4 APOA2 RPLP1 RBM39 APOE RRBP1 TRIO NAP1L1 SYN3 RASGRF2 NPR2 IGF1R DOK6 ZMYND8 CDK6 NEDD9 ATP10A GNB1 STAU1 MAP1B TCF12 TPM4 STK17A PTPRG RPS8
HMGA2 GCC2 AMBP MATN3 A2M ANKRD1 FMNL2 HSP90AA1 HDLBP SLC38A1 PTCHD4 PEG10 ARL15 PLCB1 CCNY ARF1 FTL APOH TBC1D4 ERC2 SELENOP ADGRG6 ATP1B1 RPL34 ACSL4

Gene list: Osimertinib (mesylate)_HepG2/C3A
Osimertinib (mesylate) perturbation in HepG2/C3A cell line (Tahoe Therapeutics)
